LJP006 MCF10A 3H-CHIR-99021-10
Homo sapiens, Enrichr library LINCS L1000 Chem Pert

Set type: genes differentially expressed after treatment with a drug or compound
Resource: https://clue.io/

Up-regulated or higher (48):
- HSD17B11 (hydroxysteroid 17-beta dehydrogenase 11)
- BASP1 (brain abundant membrane attached signal protein 1)
- RGS1 (regulator of G protein signaling 1)
- UGCG (UDP-glucose ceramide glucosyltransferase)
- HSPB8 (heat shock protein family B (small) member 8)
- HLA-DQA1 (major histocompatibility complex, class II, DQ alpha 1)
- PLOD2 (procollagen-lysine,2-oxoglutarate 5-dioxygenase 2)
- ACSL3 (acyl-CoA synthetase long chain family member 3)
- COL3A1 (collagen type III alpha 1 chain)
- PGC (progastricsin)
- ZBTB18 (zinc finger and BTB domain containing 18)
- TICAM1 (TIR domain containing adaptor molecule 1)
- YTHDF1 (YTH N6-methyladenosine RNA binding protein F1)
- LDLR (low density lipoprotein receptor)
- POSTN (periostin)
- BHLHE40 (basic helix-loop-helix family member e40)
- COL8A2 (collagen type VIII alpha 2 chain)
- ABCF3 (ATP binding cassette subfamily F member 3)
- KRT16 (keratin 16)
- CTSH (cathepsin H)
- CXCL14 (C-X-C motif chemokine ligand 14)
- SLC5A6 (solute carrier family 5 member 6)
- KLF10 (KLF transcription factor 10)
- SLPI (secretory leukocyte peptidase inhibitor)
- HLA-DQB1 (major histocompatibility complex, class II, DQ beta 1)
- B4GALT5 (beta-1,4-galactosyltransferase 5)
- PNMA2 (PNMA family member 2)
- DYRK2 (dual specificity tyrosine phosphorylation regulated kinase 2)
- BAMBI (BMP and activin membrane bound inhibitor)
- ERG (ETS transcription factor ERG)
- UFM1 (ubiquitin fold modifier 1)
- TNNT1 (troponin T1, slow skeletal type)
- GUCY1A1 (guanylate cyclase 1 soluble subunit alpha 1)
- SST (somatostatin)
- NR2F6 (nuclear receptor subfamily 2 group F member 6)
- ZNF91 (zinc finger protein 91)
- CDC50B (cell division cycle 50 P4-ATPase accessory subunit B)
- TUSC3 (tumor suppressor candidate 3)
- KTN1 (kinectin 1)
- SPINT2 (serine peptidase inhibitor, Kunitz type 2)
- PECAM1 (platelet and endothelial cell adhesion molecule 1)
- TPD52L1 (TPD52 like 1)
- CDKN1A (cyclin dependent kinase inhibitor 1A)
- HERPUD1 (homocysteine inducible ER protein with ubiquitin like domain 1)
- CD83 (CD83 molecule)
- TNS1 (tensin 1)
- DICER1 (dicer 1, ribonuclease III)
- TSKU (tsukushi, small leucine rich proteoglycan)

Down-regulated or lower (52):
AQP3, ARID5B, CAPN1, CASP1, CAV1, CD55, CD58, CD9, CDC14B, CDKN1B, CITED2, CKS1B, DERA, DKK1, EAPP, EGFR, EPS8, ERAP2, ETV1, FAM13A, FEZ1, FILIP1L, FZD7, GATA3, GBP1,
GSTO1, H3-3B, HBB, HMMR, IFI16, IFI27, IFI35, IFI44, ISG15, MBNL2, MELK, MID1, NFIL3, NR2F2, NUP85, OAS1, PARP4, PLA2G2A, PTN, RAB31, RAD51C, RHOBTB3, SEPTIN10, SMAD3, STEAP1,
TGFBR3, THYN1
